GSE155031 5 V 0 DEXTRAN HUMAN
Homo sapiens, Enrichr library RummaGEO DrugPerturbations 2025

Study: GSE155031
Set type: genes differentially expressed after treatment with a drug or compound
Resource: https://rummageo.com/

Up-regulated or higher (1412):
EFNB1, PRDM8, IFI6, LDLR, ORAI3, IFI44, RPP38, BLOC1S3, CARD16, TRIM14, RND3, BCL6, DOCK10, THBS4, CDKN2A, EIF2D, GTPBP2, YY1AP1, SARM1, MX1, SCO1, UBE2Z, IL15RA, KIAA0513, HLA-C,
ARSJ, ACP2, CIRSR, SMTNL1, HLA-A, NXT2, KCNJ8, CXCL16, USP20, CAMKK2, HLA-DRB1, IRF3, WDFY1, KIAA0040, OAS1, STUM, HLA-DMB, CERS2, ENKUR, FLRT3, TAS1R3, TENT5A, TRIM21, C6orf89, ZNF672,
MAFF, MAN2B2, XPNPEP1, SENP5, SLC28A3, ZNF250, TNFRSF14, LCP2, RAB27A, RNF144B, VPS37C, LPP, RBM7, OASL, CCDC184, ZCCHC24, AGPAT4, PSMA3, ACTN4, CNDP2, ASS1, NDUFA9, LGALS9, TAF12, ALPK2,
S100A13, PIR, DNAJC5, NCOA7, LUM, GUCA1C, ASNS, PLAGL1, ACSS1, TRERF1, SMCR8, KLF10, HLA-DRA, IFI16, POLR2A, RBCK1, WARS1, SLC41A2, AMER1, OGFR, DHCR24, SLC44A3, NDUFA3, PDGFRL, ZNF804B,
POPDC1, LRCOL1, CASP6, HERC5, ATXN7, TNRC18, CPNE2, SLC48A1, SLC3A2, SMG7, GTPBP1, CHAC1, SOX12, DOCK9, GSTK1, TAC4, DVL3, IL10RB, NECTIN2, SHFL, IRF9, TMEM25, IFITM1, NRDC, AIDA,
SLC25A28, TRIB3, PARD3, FYTTD1, SSBP4, PRRG4, PCED1A, CXorf38, IL12A, NECAP1, PODXL, SELENOM, MVP, SLC12A7, SP100, ANXA7, EZR, MIDEAS, VPS33B, GGA3, TECPR1, ATP8B2, MKNK1, APOBEC3G, ZBTB47,
DKKL1, NFATC4, NES, FN1, DNPEP, U2AF1, MUSK, ZC3H7B, EGFL7, HTR1E, MBD5, TAPBPL, AK8, DCAF5, IL12RB1, MOB3C, TLK2, TXLNA, PCDH15, SLIT3, FBXO41, LEMD2, FKBP5, IFI30, RSAD2,
TGFBR2, RAB24, ZC3HAV1, ADAR, TARS1, SYNJ2BP, DUS3L, MYT1, CALHM5, GLUL, QPCTL, IFIT1, DGLUCY, OPALIN, PSTPIP2, GBA2, SLC8A2, EBF4, GAREM2, HPS1, DGKQ, TGM2, LARP1, NANS, IRF2,
STON2, LZTS1, LOC100533997, IL18BP, COPG1, PANX2, RNF122, CIAO1, CRCP, TLR3, TRIM44, SPMIP4, PTK2, STIM1, SRC, STAC, CAMK1D, ATXN2L, ACTMAP, IQSEC2, SLC71A2, NFASC, GALT, ZBTB42, AGXT,
SREBF2, NUTM2B, ACOT7, GCC1, AK2, ITPKB, MAFB, ZBTB40, GCNT4, EIF2B5, ARHGAP5, HAS2, CSF1, MXRA5, SLIT2, CD40, PHKA1, ST6GAL1, ZNF446, NMT1, PSMA5, ZSCAN25, CCL21, IFI35, IFI27L2,
COL4A2, ZNF747, GANC, EXOC7, CD274, TCIM, CREM, ADRA1A, WASHC4, ABCB1, ABCC5, ATP13A1, MAT1A, EVC, POLR3D, M6PR, ACVR1B, CNNM1, PSMA4, KAT6B, TNS2, ACVR1C, UBA7, TLE4, NUB1,
KPTN, DNM1L, SOCS3, TMX4, PPM1K, EXOC1L, TRIM25, VGLL4, TBC1D9, FAH, GADD45A, PELO, TSPAN17, DRAP1, TVP23C-CDRT4, RNF19B, GOLM1, IFI27L1, FBXO6, MUC1, RGS16, HLA-F, TRO, UGT3A2, TRIM35,
SPHK1, ZFYVE26, SCLY, TGIF1, ZNF133, CASP1, SPECC1L, MINDY4, SLC39A14, RNF114, ZNF784, ASCC3, VPS54, TMEM179B, LUZP1, PDCD1LG2, TRIM22, RUNDC1, EDEM1, SH3BP2, H1-2, KAT2A, MAOB, NOP2, CCDC24,
TENT5C, PABIR3, ANGPTL4, CFH, MTG1, STARD13, SUSD6, STK24, ZDHHC5, IDH1, TRIM5, SLIRP, LRRC75B, MYADM, GRK5, GADD45B, PHF21A, DUSP4, L3MBTL4, CLCF1, JAG1, PLCB1, VRK3, INO80, TBX3,
USP18, DDR1, PARP10, ACSS2, C1QTNF6, S1PR2, ZNF853, EFHC2, TBX2, PACS1, ZNF746, SYNM, ZNF79, AFMID, MIEN1, STAT2, DIPK1A, RHBDF2, RGMA, PRPH2, TRIM16, SGSH, CSNK1G1, CYP1B1, ATF3,
MID1IP1, HELZ2, SHISA4, SMURF1, BRSK2, C11orf87, FOXI3, DNAJC14, LRRC41, INPP1, CYP2J2, TSHZ3, REC8, NRG2, SH2D3C, ASAP3, PPA1, CRYBG1, PARP12, ACOT2, MT1X, STARD4, TNFRSF1B, TMCO4, HINFP,
ATP10A, DTX1, TXN2, FAM111A, LRRN3, E2F4, ANGPTL1, ITPKC, WDR59, MRGBP, TAC3, SH2B3, OPA3, NCDN, IFIH1, MDGA1, MRPL10, STX16, MAPK10, CTTN, TXNRD1, LRRC27, GUCA1ANB-GUCA1A, ZNF496, FARS2,
LARP6, UCN, TNFRSF10B, EEF2K, IL22RA1, PLCH1, ADCY7, PHC2, MRPS18A, GREM2, KLHL13, SARS1, NAT8, PHYKPL, F8A1, NCS1, BCO1, ECI2, TTC38, RAB4B, IL7, PSMB8, SLC41A1, PRKD2, HERC6,
RRS1, MITD1, PDE9A, PFKP, EDEM2, STX4, CLVS1, RAB29, ADAMTS6, SOCS1, COQ4, TMEM54, NAMPT, ZBTB22, SPSB1, HEG1, MGRN1, KIAA0319L, RNASEH2B, SMARCC2, BCL2L2, IL12RB2, LAMP3, NOD1, GLDN,
SEC61A1, CACNG7, RGS22, ISY1-RAB43, TDRD7, DAPK1, HDAC6, PDE4A, OAS3, AGPAT3, TM9SF4, SDC3, GFRAL, PSMB2, SLC15A3, TM2D2, ITGA6, PCGF5, TNFRSF1A, CARS1, GPT2, TNS1, DENND2B, HSD11B1L, PMAIP1,
LMO4, JDP2, C19orf12, WIPI1, SMARCD3, HNF4G, HLA-DPA1, RHBDF1, GMPR, SLC39A11, DIXDC1, TRIM38, COL2A1, HPS3, BCAS3, CSRP2, SYNPO, PARP6, DES, GSDMD, MTHFD1L, GRIPAP1, CADPS2, ID1, GPR107,
SMIM29, CD33, FBXO39, ARHGAP42, SERTAD1, CASP4, MEGF11, GTF2B, SYMPK, PTGER2, APP, TRADD, NOD2, POLR3G, ITPR1, NFKB1, MYH7, CHMP5, BCL2L1, SP140L, GPM6B, SLC30A4, GGT5, SNX25, CALCOCO2,
PGF, AFF1, METTL25B, AMOT, BLZF1, USP42, FCGR2A, MYH15, MAU2, C12orf42, GUCA1B, RIPK2, MRPL44, METTL3, COPA, IL23A, PCK2, ANXA10, SFXN4, VPS26C, SGCE, STAT1, SERTAD3, TINF2, TMEM229B,
CBR3, PSMA7, VEGFD, PSME1, UNC93B1, CD74, RNF149, ISG20L2, LIMCH1, PSMG4, RET, PI4KB, ITGB5, PATL2, RTBDN, DPYS, HNRNPF, B3GNT2, TP53, WLS, AP5B1, C1QBP, CSTF2T, TEX19, PSME2,
DOCK6, USP15, PLAAT4, PI4K2B, TMEM243, NIP7, EDARADD, COPS7B, TSPAN15, SPTA1, TMEM41A, NCOA4, STAP2, CBFA2T3, UBA6, RPS6KA2, C1QTNF1, ZNF618, WDR64, RNF216, EIF2AK2, MTHFR, HLA-DOB, DENND5A, TUFT1,
GCLM, HDDC2, PPP1R26, MOCOS, ZNF783, PSPN, RDH11, ACTA2, SEMA4D, AOX1, MAPKAPK2, MAPK12, C6orf62, ACSL5, CR1L, TLDC2, ELAVL4, PARP14, ZNF804A, TEKT1, GTPBP4, GARNL3, UBFD1, AKAP17A, RIPOR2,
TAF8, CLEC16A, DHRS4, PEX6, CEBPB, RGS20, SLC12A8, ANO2, FTH1, RGS8, TMEM134, RPS6KC1, NOTCH1, HLA-E, NASP, UXS1, PDE10A, COQ8A, PRAF2, RPS3, FBXO27, ANKFY1, GIGYF2, CERS4, RIPK1,
ZNFX1, PLEKHA2, PTHLH, CSNK1D, IFNW1, NT5C3A, PRR19, B2M, ILRUN, DEXI, SEC14L2, ZNF213, TMEM127, RAB39B, CCDC102B, DUSP10, SPEG, TKT, EPSTI1, UNC5B, DHX58, XAF1, GIMAP2, GKN1, DCP1A,
ZFP36, BIRC3, ARHGEF11, LRCH1, NRSN2, POFUT1, PAQR7, ANO4, LIME1, APOL1, FCMR, CALCRL, IFITM2, SHISAL1, MRAS, MCCC2, BRIP1, ACBD4, CTNNBL1, THEMIS2, DHH, DENND3, IFIT5, IRF7, MYD88,
ACKR5, IFI44L, USF1, RASGRP3, MYH3, RNF31, UTP6, RIMS4, KSR1, NIBAN1, RTP4, AARS1, SIDT2, VWA3B, LRATD1, KCTD11, PCOLCE, PRKCG, IFITM3, TMEM43, VAMP5, NCSTN, TIMMDC1, RCN1, FURIN,
HIRA, ZSCAN5A, WDR25, NHSL3, H6PD, ETV6, SLC2A13, MSRB2, HOOK2, TRIM17, MARVELD1, USP32, GALNT6, FBXW8, UBE2L3, FRRS1, ACSF2, PTGER1, DMGDH, APOL4, BLTP3A, CETP, RANBP10, NTN1, SETX,
DDX60L, OLFML3, FBXO44, GPANK1, LAMA4, DDO, TNIP2, NYAP2, COX14, DYNC1I1, ZNF629, CPEB3, ZDHHC4, NLRC5, CYSLTR2, BLVRA, UBB, STXBP5, RIGI, C4orf33, STBD1, STARD8, EPHA5, USP19, SLC25A38,
SLC37A3, FOSL2, OAF, THSD7B, TRPC5OS, ITPKA, SLC35A2, PARVB, CIMAP1B, EPB41, ABLIM3, DDB2, MRPL17, CAPN5, PLXNA2, LDB2, TRPC4AP, TRAF1, SF1, SEPHS2, ECPAS, ZNF445, MFSD12, NAA80, KCTD6,
PPARGC1A, ZP3, ECM2, RNF44, MLKL, RIPOR3, FMC1-LUC7L2, TPTEP2-CSNK1E, NOLC1, CX3CL1, RGCC, PDGFRB, PFKFB4, TRIM7, PRKCQ, MICB, ORMDL3, KREMEN1, PLEKHA4, TMBIM6, RPS12, CRTAP, PXK, CCDC194, NRN1,
FLT3LG, ARF3, TNNC1, CTSO, DTX3L, SRSF4, SLC24A4, TERF2, FRG2, SIDT1, FASN, AMOTL2, PTN, PTGFR, TBK1, SFTPA2, WDFY4, TANC1, APH1A, SERPING1, NREP, SLC6A12, STX17, SLC7A2, CST3,
GSTO1, S100A11, STK32A, ABHD16A, INTS9, PARP9, AMBRA1, TPGS2, ISG15, ZFYVE28, FOXK2, NOMO1, ZSCAN2, FKBP15, MCM3AP, SPACDR, SCPEP1, CFHR5, SLC37A1, KCNIP4, ZNF438, LSG1, FTSJ3, OGFOD3, RAB20,
RUFY4, UBC, WDR49, ANXA2R, RPL36A-HNRNPH2, DYNLL2, ATXN1L, LAP3, RPL11, ETS2, ROBO3, CLIP1, THOC6, RUBCN, ATL1, MAML3, SRF, TESK2, EML4, RARS1, JAK2, WDR45, PMM2, CD68, SLC8A1,
RMC1, STC2, TMEM158, C4A, RAB35, BTN2A1, AKAP14, N4BP2L1, STRIP1, SCN2A, BHLHE40, ELMO2, EHD4, BTN3A3, MLLT6, PIK3AP1, KIF1A, PLCH2, ARHGAP17, TYW1, EIF4E3, LMO2, OTOF, PRRG1, LAYN,
MT2A, TANC2, RNASET2, SHROOM3, TRAPPC4, ITGA4, BATF3, MKRN2, CNPY2, ADORA1, ZNF619, ALAD, ZNF687, GLIPR2, IFIT3, HELB, BRINP3, ERP27, TMEM140, XPC, LGALS3BP, RARG, SNTG1, IFNLR1, LURAP1L,
SIK3, SBNO2, TMEM50A, TEX2, SLC50A1, SYNJ2, CCDC160, PARP8, GBX2, SESN2, KALRN, CDK12, KARS1, LZTS2, NFIX, N4BP1, SCGB1D1, CCSAP, IQSEC3, ADCY5, ZBTB39, P2RY6, RALGDS, EBF3, ANGEL1,
CXCL13, ERCC1, TMEM266, PSMB3, PCDH17, ITM2C, GREB1, SAMD9L, NOMO3, METAP2, WNT5A, IFNAR2, UPB1, SYDE1, SART3, IGSF8, PPP1R10, LARS2, RNLS, MTUS1, PLA2G1B, CMTR1, CXCL11, CPT1B, CIITA,
ALPK1, TMEM255B, MYCBP2, BST2, ELOF1, TMEM219, CD47, PXDC1, PRRT2, TCAF1, PDIA6, CABIN1, DDX60, DCTD, UTRN, HLA-DRB3, BBX, CAVIN2, IGFBP5, SAMHD1, ZNF620, LRP3, NUCB1, GRINA, SHISA5,
PSMA2, TGIF2, IFIT2, DENND4B, EPS8, CCSER1, CASZ1, LRRC17, YEATS2, LAMA1, ARL8A, MAX, RTL8A, ZFAND3, CASP8, ERVK3-1, IRF8, THSD7A, KRABD3, SYT4, GMNN, SSTR2, GJD3, PSMA6, PATL1,
GDF10, DYNLT4, IL15, AKAP6, GPR39, NOAZFP, SLCO5A1, BTN2A2, TPM2, ASAP1, NICN1, THSD4, ITK, RMI2, TAPBP, SEPTIN8, TCAF2, ABCB4, EYA4, SFRP1, POLR3E, KIAA1217, LRCH2, DPYD, MAP3K8,
VPS11, SIX1, CSAG1, JADE2, ZSCAN29, MAJIN, PGGHG, CABLES2, TRIM69, TMEM268, COL4A1, HTRA1, HAPLN3, SH3BP4, L3HYPDH, HSBP1L1, CXCL9, SSH1, IGF1R, BSDC1, TICAM1, MIF4GD, PDCD6, SIAH2, AZIN2,
YJU2B, GSAP, RNF115, DDIT3, PARP4, IFI27, DDRGK1, TEAD3, ASPHD2, TMEM220, RELA, CMPK2, AMFR, TRANK1, TOR3A, CLSTN3, PRRX2, ERAP1, RABEPK, TNFSF10, SNAI2, FAR2, FKBP9, TLCD2, TRIM6-TRIM34,
ARSA, APOBEC3C, HPCA, SIMC1, ZDHHC14, HLA-B, CES2, DHX8, PLXNC1, SYTL3, GBP4, SEC24D, YARS1, WDR44, CTSS, EXT1, APOBEC3F, SLC7A5, BORCS8-MEF2B, ZCCHC2, AQP3, NPRL2, OXA1L, RPP25L, KDM4A,
PSEN2, CLBA1, AK4, LYN, CASP7, IGFBP4, RPL13A, ZER1, CA12, FAM193A, DHX35, SRXN1, ERICH3, TBCC, VGF, APOL6, CLIC2, PLAAT3, HDAC7, PODXL2, STK40, POLR3A, SEMA4B, ADGRB1, PSMF1,
SERINC5, ZNF239, PSMB10, C1S, IRF1, SLITRK3, OPTN, KIF13B, RUNX1, CISH, DIO2, NPPC, DDX23, ZFP36L1, ZNF608, TRIM26, BCL2L13, IGFLR1, LONRF1, IFIT1B, ENOX1, NOP56, PHF2, OSBPL7, NPTX2,
GSR, BTN3A2, GOSR2, ADGRA2, TMEM62, NDST1, ATP10D, MIER2, FRMD6, UBE3B, RNF121, KDM2A, NMNAT2, BRD2, EPHB2, TRIM56, PDIA3, ACOX3, TEAD4, PMP22, MORC1, STX1B, PHTF1, ENPEP, COG1,
ZNF536, FTL, PTCD1, LY6E, HNRNPC, NPC1, USP25, ZMYND15, LRRC37B, CHD6, TBX20, C1R, B4GALNT4, TASL, CDC26, PCDHB11, TFE3, DRAM1, SQOR, PNPT1, TAGLN, GRAMD2A, TTYH2, LRP10, ADRA2A,
LRRCC1, STAT3, C4B_2, MX2, ARHGEF28, IKZF4, PSMB9, DYNLT1, NAPSA, NACC2, EPB41L4A, TNFAIP8L2-SCNM1, FKRP, TOR1A, FERMT2, NTNG2, BEGAIN, TESK1, CEACAM1, CYTH1, GLRX, ISG20, MAP4, AAMP, CSRNP2,
ERAP2, CHSY1, TPST1, HDAC4, SAMD9, NQO1, CTDSP2, LIMA1, PML, FADS2, NMI, XBP1, MOV10, HEXD, GBP2, TMEM51, DAB2IP, GUCD1, BTN3A1, NCOA5, CSAG3, LGMN, FAM222A, ICAM1, HMCN2,
TMEM108, MMP2, HES7, ATF4, CFI, ZMAT4, ADM, FYCO1, TMSB10, IL17RC, AKR1A1, SPZ1, SMYD2, CRTC3, PRKCD, CAND2, MEF2D, PLSCR1, TXNDC11, MT1A, KLHDC7B, SPATS2L, SLC31A1, NUTM2D, TRAFD1,
SCO2, WHAMM, CYP21A2, NTRK1, CUEDC1, NRP1, DEDD, GNB4, TMEM216, FYRD1, SEC14L3, NDST2, SOX5, RNF13, TMPRSS7, EARS2, C1RL, ABHD2, BATF2, ECHS1, APOL3, ITPRIP, SLC35F6, TSKU, RAPGEF1,
TMEM63A, TRIO, RNF213, ETV5, PPP1R15A, CDK18, CFB, ACVR1, OSMR, SPATA1, COX10, PROB1, SMCHD1, INSRR, C2CD2, BAZ2A, NOL6, APOL2, MDK, UBE2L6, PTDSS2, SERPINF1, TKFC, SYT7, ADPRS,
NCBP2AS2, TMEM186, IST1, CXCL10, TVP23A, TMEM35B, NINL, PARP3, LRRTM2, NKIRAS2, FZD5, DEGS1

Down-regulated or lower (1413):
ABAT ABCC4 ABCD3 ABCE1 ABHD10 ABHD17B ABHD17C ABI2 ABLIM1 ABTB3 ACBD6 ACE2 ACER3 ACO1 ACOX1 ACTL6A ACTR3B ACVR2B ADAM10 ADAM12 ADAM23 ADAMTS20 ADARB1 ADCYAP1R1 ADGRA3
ADI1 AFG2A AGAP1 AGFG1 AGO1 AGO2 AGPAT5 AGPS AHI1 AIF1L AKAP12 AKR1C2 AKT3 AKTIP ALDH6A1 ALDH9A1 ALG10B ALG6 ALG9 AMMECR1 AMOTL1 AMZ2 ANKRD18A ANKRD18B ANKRD26
ANKRD44 ANKRD50 ANKRD6 ANLN ANP32E ANTXR2 ANXA5 AP1S2 AP2B1 AP3S1 AP5M1 APAF1 APBB2 APLF APPL1 APPL2 AQP10 AQP4 ARB2A ARG2 ARHGAP11A ARHGAP19 ARHGAP21 ARHGAP24 ARHGAP25
ARHGAP29 ARHGEF26 ARID2 ARL10 ARL17B ARL6IP1 ARPP19 ARSK AS3MT ASAH1 ASB1 ASCC1 ASH1L ASPM ASPN ASTE1 ASXL3 ATAD2 ATG10 ATG3 ATL3 ATMIN ATP11B ATP13A3 ATP1B1
ATP2B1 ATP5IF1 ATP5PB ATP5PO ATP6V0A2 ATP6V1A ATP6V1B2 ATP6V1C1 ATP6V1E2 ATPSCKMT ATRN ATXN10 B4GALT6 BABAM2 BACE1 BASP1 BBS4 BBS7 BBS9 BCAT1 BCKDHB BCL11B BCL2 BCLAF1 BEST4
BEX5 BICD1 BLK BLM BLOC1S6 BLTP3B BMF BMP2K BMPR1B BNIP3L BORCS5 BPIFB1 BPTF BRI3BP BRIP1 BTBD3 BTBD7 BTN3A3 BUB1B BUB1B-PAK6 BUB3 BZW1 C17orf75 C18orf54 C1orf21
C2orf69 C2orf80 C4orf46 C5 C8orf88 CABYR CACHD1 CACNG5 CALM1 CALM2 CALU CAMKMT CAMSAP1 CAMSAP2 CAPN2 CAPN6 CARD16 CASP8AP2 CBLN2 CBLN4 CBX1 CBX5 CBX8 CC2D2A CCAR1
CCDC121 CCDC126 CCDC127 CCDC146 CCDC15 CCDC150 CCDC169 CCDC3 CCDC7 CCDC80 CCDC88A CCNA2 CCNB1 CCNB2 CCNE2 CCNG1 CCNH CCNI CD180 CD24 CD302 CDC16 CDC25C CDC42 CDC42BPA
CDC50A CDCA2 CDCA7 CDH19 CDK1 CDK19 CDK5RAP2 CDK6 CDKL2 CDKN3 CEBPZOS CENPA CENPC CENPE CENPF CENPI CENPK CENPU CEP170 CEP192 CEP20 CEP350 CEP41 CEP55 CEP57
CEP63 CEP70 CEP76 CEP78 CEP83 CEP97 CERK CERT1 CETN2 CFAP161 CFAP221 CFL2 CGNL1 CGRRF1 CHCHD7 CHML CHPT1 CHRM3 CHST9 CKAP2L CKAP5 CLASP1 CLASP2 CLCC1 CLCN3
CLCN4 CLDN16 CLMN CLN8 CLSTN2 CLTC CLUL1 CLYBL CMTM4 CNIH1 CNKSR2 CNKSR3 CNOT6 CNOT7 CNTN1 CNTN3 CNTNAP2 CNTRL COCH COMMD2 COMMD3 COMMD3-BMI1 COPS8 CORIN COTL1
COX16 COX20 CPA1 CPAP CPE CPEB2 CREB3L2 CRY1 CRYM CRYZL1 CSDE1 CSGALNACT2 CSNK2A2 CTDSPL CTHRC1 CTNNAL1 CTNNB1 CTSC CUL3 CUX1 CXADR CXXC4 CYB5R4 CYP2R1 CYRIA
DAAM1 DACH1 DAPL1 DARS2 DCBLD2 DCLRE1A DCP2 DCUN1D2 DCUN1D4 DCUN1D5 DCX DDAH1 DDC DDHD2 DDX3X DDX46 DDX6 DENND5B DEPDC1 DEPDC1B DESI2 DGKI DHX40 DIAPH3 DICER1
DIP2B DKK2 DLG1 DLGAP5 DLX6 DMD DMXL1 DNAH11 DNAH14 DNAJC2 DNAJC21 DNAJC25 DNER DOCK4 DOCK5 DONSON DOP1B DPY19L1 DPY19L3 DPY19L4 DPY30 DRGX DSCC1 DSEL DSTN
DTWD2 DUS4L-BCAP29 DUT DYDC2 DYNC1I2 DYRK2 ECT2 EDEM3 EDNRB EEF1B2 EEIG2 EFHD1 EFR3A EIF1AX EIF3F EIF3L EIF4B EIF4E EIF4EBP2 EIF4G2 EIF5B ELAPOR2 ELAVL1 ELL2 ELMOD2
ELOVL2 ENAH ENTPD4 ENTPD7 EOGT EOMES ERCC6L ERCC8 ERMP1 ERO1A ERVMER34-1 ESYT2 EXOC5 EXOSC8 EXPH5 EZH2 FAABTP FAF1 FAHD2B FAIM FAM117B FAM149B1 FAM167A FAM168B FAM171A1
FAM171B FAM184A FAM20B FAM217B FAM241A FANCB FANCD2 FANCI FAR1 FARP1 FAXC FAXDC2 FBXO15 FBXO22 FBXO25 FBXO3 FBXO33 FBXO5 FCF1 FER FGD4 FGFBP3 FHIP1A FIGNL1 FITM2
FKBP14 FKTN FMNL3 FNBP1L FNDC4 FOXC1 FREM2 FRMD4A FRMD7 FRRS1L FRZB FSD1L FUBP1 FUCA1 FUT8 FUT9 FXYD3 FZD1 FZD4 G2E3 G3BP1 G3BP2 G6PC1 GABPA GALNT11
GAN GAP43 GAS2L3 GASK1A GCG GCSH GDPD4 GET1 GFM2 GFRA3 GGH GJA1 GJD3 GK5 GLCCI1 GLCE GLMN GLRB GLT8D1 GLYAT GM2A GMFB GNAI3 GNG2 GNG4
GNPTAB GOLGA6L4 GOLGA6L9 GOLGA8H GOLIM4 GPAM GPATCH11 GPATCH2L GPLD1 GPRASP2 GPSM2 GREM1 GRHL1 GRIK5 GRK4 GSE1 GSK3B GSPT1 GSTCD GSTM3 GTF2I GTF3C3 GTF3C4 GTF3C6 GUCY1A2
GUCY1B1 GUF1 GXYLT1 GXYLT2 H2AZ2 H3-3B HACD1 HACD2 HADH HAPSTR1 HAUS2 HDAC2 HDGFL3 HDIP1 HEATR5A HEBP2 HECTD1 HECTD2 HELLS HELZ HIF1A HIPK1 HLTF HMGB1 HMGB3
HMGN1 HMMR HNRNPA0 HNRNPA2B1 HNRNPD HNRNPU HOMER1 HOMER2 HOOK1 HOOK3 HOXD8 HPCAL4 HS2ST1 HS3ST2 HS6ST2 HSD17B4 HSDL1 HTATSF1 HYCC1 HYKK IARS2 IBA57 ICA1L IFT52 IFT56
IFT81 IFT88 IGDCC3 IGF2BP3 IL1RAPL2 INA IPO11 IPO5 IQGAP1 IRAK1BP1 IREB2 IRF6 IRS2 ITGA1 ITGB1 ITGB1BP1 ITPRID2 ITSN1 JAKMIP1 KANSL1 KANTR KATNAL1 KATNAL2 KBTBD11 KBTBD6
KCMF1 KCNG4 KCNH1 KCNH8 KCNMB4 KCNQ3 KCNV1 KCTD3 KCTD7 KCTD9 KDELR2 KDELR3 KDM1B KHDRBS1 KIAA0232 KIAA0586 KIAA1143 KIAA1549 KIAA1586 KIAA1958 KIDINS220 KIF11 KIF14 KIF16B KIF1B
KIF20B KIF23 KIF3A KIF4A KIF4B KIF5B KIFBP KITLG KLF12 KLHL11 KLHL14 KLHL27 KLHL5 KLHL7 KMT2E KMT5B KNL1 KNSTRN KNTC1 KPNA3 KPNA4 KRABD5 LAMC1 LAMP5 LARP1B
LCORL LDHD LDLRAD3 LDLRAD4 LEPROT LGR4 LHFPL6 LIMS1 LMBR1 LMO7 LMTK2 LNPK LONRF2 LOX LRCH3 LRGUK LRIF1 LRP12 LRRC34 LRRC4 LRRC40 LRRC49 LRRC8B LRRC8C LRRIQ1
LRRN1 LRTM3 LSM3 LTA4H LTBP3 LUC7L2 LUZP2 LYPLA1 LYRM2 LYRM7 LZIC MACO1 MAD2L1 MAGI3 MALSU1 MAN1A2 MAP2K6 MAP3K20 MAP3K7CL MAP3K9 MAP4K4 MAP6 MAP7D3 MAPDA MAPK1
MAPK8 MAPKAP1 MARCHF3 MARCHF6 MATN2 MATN3 MBOAT2 MBTD1 MCEE MCUR1 MED12 MED28 MED7 MEGF10 MEGF9 MEMO1 MEST METAP2 METTL21A MEX3B MFAP3 MFAP3L MFN1 MGME1 MIB1
MIMS2 MINDY2 MIS18A MIS18BP1 MKI67 MLF1 MLLT11 MMGT1 MMP1 MMP16 MMS22L MOB3B MORC4 MPHOSPH6 MPHOSPH9 MPP3 MRAP2 MRE11 MRPL13 MRPL19 MRPL30 MRPL42 MRS2 MSANTD3-TMEFF1 MSH2
MTCH2 MTFR1 MTMR12 MTMR2 MTMR7 MTMR9 MTPN MTR MTURN MYCL MYEF2 MYH10 MYO1B MYO1D MYO5A MYO5C MYO6 MYORG MYT1L MYZAP MZT1 N4BP2 NAA16 NAA50 NAB1
NALF1 NANOS1 NAP1L1 NAP1L3 NAP1L4 NARS2 NBEA NBPF1 NBPF19 NBPF3 NCALD NCAM1 NCAPG NCBP1 NCBP3 NCKAP1 NDC1 NDC80 NDRG2 NDUFA12 NEFL NEFM NEIL3 NEK2 NEMP1
NEU3 NEURL1B NFIA NFIB NFYA NHLRC2 NHSL2 NIN NIPA1 NLGN1 NLN NMT2 NNT NOPCHAP1 NOSTRIN NOTCH2NLB NOVA1 NPR2 NRAS NSA2 NSG1 NSG2 NT5C1A NUCKS1 NUDT11
NUDT13 NUF2 NUP155 NUP37 NUP50 NUP62CL NUSAP1 OCRL OIP5 ONECUT2 OPN3 OR2AP1 ORC6 OSBPL8 OSGEPL1 OTOR OTUD3 OXCT1 OXSR1 PABPC1L2A PABPC4 PAFAH1B1 PAG1 PAIP2B PAQR3
PAQR5 PAQR8 PARPBP PBDC1 PBK PBRM1 PBX1 PBX3 PCDHA10 PCDHA11 PCDHAC1 PCDHB3 PCDHGA7 PCDHGB4 PCDHGB7 PCLAF PCNX4 PCYOX1 PCYT1B PDE3B PDE4DIP PDE6C PDE7A PDE8A PDF
PDK3 PDS5B PDZD8 PELI1 PEX3 PGAP1 PGBD4 PGM2L1 PHF21B PHIP PHKB PHTF2 PIAS2 PIGK PIGM PIGX PIK3CB PIK3R4 PITPNC1 PJA2 PKIA PKN2 PKNOX1 PLA2G12A PLAAT1
PLCB4 PLCL1 PLD5 PLEKHA1 PLEKHA8 PLEKHM3 PLK4 PLPPR4 PM20D2 PMEPA1 POC1B POGLUT2 POLA1 POLE2 POLG2 POLH POLR1F POU3F3 PPA2 PPFIBP1 PPHLN1 PPIP5K2 PPM1A PPM1E PPP1CB
PPP1CC PPP1R3B PPP1R3C PPP2CA PPP2R3A PPP2R5C PPP6R3 PRC1 PRCP PREPL PRIM1 PRKAA1 PRKAA2 PRKAR1A PRKAR2A PRKAR2B PRKCA PRKCH PRKCI PROC PROK2 PRP4K PRPF18 PRPF39 PRPSAP2
PRR11 PRR16 PRRC1 PRSS35 PSD3 PSMC6 PSMD12 PSMD6 PSME4 PTBP3 PTEN PTGER3 PTP4A1 PTPN11 PTPN14 PTPN3 PTPRN2 PTPRU PTS PXMP4 QSER1 QTMAN RAB11A RAB14 RAB21
RAB30 RAB33B RAB3B RAB3IP RAB40B RAB4A RAB6A RABL3 RAD21 RAD51C RAD9B RALGAPA1 RALGPS2 RANBP2 RANBP6 RANBP9 RAP1B RAPH1 RARS2 RASEF RASGRP1 RASSF2 RB1 RBAK-RBAKDN RBBP4
RBM3 RBM39 RBMX RBP4 RCAN2 RCAN3 RCOR1 RDX REEP1 RELN RERG RETREG1 RFC3 RFLNB RGS12 RGS17 RGS5 RGSL1 RHOBTB3 RHOXF2 RIMKLA RINT1 RLIG1 RLN2 RMND1
RNASEH1 RNF125 RNF139 RNF145 RNF150 RNF175 RNGTT ROBO2 ROCK1 RORA RPAP3 RPGRIP1L RPL15 RPL23 RPL5 RPL6 RPL9 RPRD1A RPS10-NUDT3 RPS20 RPS3A RPS6KA5 RPS6KA6 RRM1 RRM2
RSRC2 RTKN2 RTN1 RTN3 RUMY2 RUNDC3B RWDD4 RYBP RYK SACS SANBR SASS6 SATB1 SAXO6 SBNO1 SCFD1 SCGB3A2 SCN3B SCN4B SCYL2 SDC4 SDSL SEC11A SEC22A SEC62
SEL1L3 SELENOH SEMA5A SEPHS1 SEPTIN10 SEPTIN2 SEPTIN7 SERAC1 SERTAD4 SESTD1 SETD9 SFPQ SFT2D3 SGO2 SHC3 SHROOM2 SIK2 SKA2 SKA3 SKI SLAIN2 SLC10A4 SLC12A2 SLC12A6 SLC19A2
SLC23A1 SLC25A14 SLC25A2 SLC25A21 SLC25A27 SLC25A3 SLC25A36 SLC26A2 SLC30A9 SLC35A5 SLC35B4 SLC35D3 SLC35E2B SLC35E3 SLC35F5 SLC36A4 SLC38A1 SLC39A10 SLC44A5 SLC4A7 SLC60A2 SLC9D1 SLCO1A2 SLCO1B1 SLK
SMARCC1 SMARCE1 SMC3 SMC4 SMIM10L1 SMIM13 SMIM18 SMURF2 SNAPC3 SNRNP48 SNX10 SNX3 SNX30 SOCS4 SORBS2 SORL1 SORT1 SOS2 SP3 SP4 SPAG9 SPATA31H1 SPC25 SPDL1 SPIN3
SPNS1 SPOCK1 SPOCK2 SPRING1 SPTBN1 SRFBP1 SRP9 SRSF1 SRSF10 SRSF8 SS18L1 SSX2IP ST3GAL6 ST6GAL2 ST6GALNAC3 ST8SIA3 ST8SIA6 STAM STARD6 STAU2 STK17A STK26 STMN1 STMN2 STON1
STRBP STRN3 STT3B STX2 STXBP4 SUCLA2 SUGT1 SUMF1 SUMO1 SUMO2 SUV39H2 SV2C SVIP SWAP70 SYNCRIP SYNGAP1 SYNPO2 SYT14 SYT16 TAF13 TAF1B TAF5 TAF9B TAFA4 TARS3
TAS2R50 TBC1D19 TBC1D4 TBC1D7 TBL1XR1 TCEAL2 TCERG1 TCP1 TCP11L1 TDG TDRD5 TDRKH TEAD1 TENM3 TENT4B TERF1 TESMIN TET3 TEX30 TEX9 TFAP2B TFB1M TGFBR1 TGM4 THAP12
THOC1 TIAM1 TIAM2 TIMM10B TIMP2 TIMP3 TLCD4 TMED2 TMEM117 TMEM14A TMEM168 TMEM170B TMEM229A TMEM237 TMEM35A TMEM71 TMOD2 TMPO TMSB15B TMSB15C TMT1A TMTC3 TNPO1 TOMM20 TOP2A
TOP6BL TOPBP1 TPD52 TPM4 TPST2 TPX2 TRAK2 TRIB1 TRIM13 TRIM2 TRIM24 TRIM36 TRIQK TRPC5 TRPM7 TSPAN12 TSPAN13 TSPAN2 TSPAN6 TTC13 TTC3 TTC33 TTC39C TTK TTL
TTLL7 TUB TUBGCP5 TULP3 TUSC3 TXK TXLNG UAP1 UBE2A UBE2D2 UBE2D4 UBE2E3 UBE3A UBE4A UBE4B UBL3 UBR3 UBXN2B UFC1 UFSP2 UNC119B UNC13B UPF3B UQCC6 UQCRB
USP1 USP13 USP14 USP32 USP45 USP46 USP49 USP7 UTP20 VAMP7 VAPB VASH2 VAT1L VKORC1L1 VPS35 VRK1 VSTM2A WASF1 WASHC5 WDFY2 WDHD1 WDR12 WDR17 WDR33 WEE1
WIPF1 WSB2 WWP1 XKRX XNDC1N XPO1 XPR1 XRCC2 XYLT1 YLPM1 YPEL1 YTHDC2 YTHDF3 YWHAQ YWHAZ YY1 ZBED11 ZBED4 ZBTB8B ZC3H12B ZC3H13 ZC3H15 ZCCHC14 ZDHHC2 ZDHHC20
ZDHHC21 ZFHX4 ZFP1 ZFP30 ZFP90 ZFTA ZIC1 ZIC4 ZMAT3 ZMPSTE24 ZMYM1 ZMYM2 ZMYM6 ZNF10 ZNF100 ZNF106 ZNF138 ZNF14 ZNF141 ZNF180 ZNF184 ZNF185 ZNF211 ZNF248 ZNF281
ZNF285 ZNF286A ZNF287 ZNF292 ZNF30 ZNF300 ZNF318 ZNF347 ZNF354A ZNF354C ZNF365 ZNF417 ZNF439 ZNF44 ZNF440 ZNF443 ZNF470 ZNF473 ZNF483 ZNF491 ZNF510 ZNF516 ZNF519 ZNF529 ZNF540
ZNF555 ZNF566 ZNF570 ZNF577 ZNF578 ZNF595 ZNF607 ZNF614 ZNF615 ZNF616 ZNF627 ZNF630 ZNF648 ZNF649 ZNF664 ZNF667 ZNF678 ZNF700 ZNF704 ZNF708 ZNF713 ZNF714 ZNF726 ZNF730 ZNF732
ZNF77 ZNF778 ZNF780A ZNF790 ZNF792 ZNF813 ZNF823 ZNF850 ZNF883 ZNF92 ZNF93 ZW10 ZYG11B
